Organism: Homo sapiens
Source: Enrichr library LINCS L1000 Chem Pert Consensus Sigs
Set type: genes differentially expressed after treatment with a drug or compound
Resource: https://maayanlab.cloud/sigcom-lincs/#/Download

Up-regulated or higher (248):
ABCC4, ACACA, ACAT2, ACSL1, ACSL3, ACSL4, ADD3, ADIPOR2, AEBP1, AHDC1, AKAP12, ALCAM, ALDH3A2, ALDH3B2, ALDH4A1, ALDOC, AMDHD2, ANKRD10, ANXA4, APMAP, ARG1, ARHGEF3, ASCL1, ASL, ASPN,
ATG4B, ATOX1, ATP1B1, AURKB, AVL9, BASP1, BCAM, BGN, BMP4, BRD4, C2CD5, C7, CADPS2, CANT1, CAPG, CCNF, CCNG2, CD46, CD52, CD9, CDK14, CDK9, CEBPA, CES1, CETN2,
CLCA2, CLDN3, CLU, COL3A1, CORO1B, CPNE1, CRYBG1, CTSA, CTSK, CTSO, CYP51A1, DBI, DCLK1, DDIT4, DEPP1, DHCR24, DHCR7, DHRS2, DPYD, DPYSL2, DUSP4, EBP, EDEM1, EIF1AY, EIF4G1,
ELOVL6, EMP3, ENC1, ENOPH1, EPS8, ERBB4, ERG28, FABP4, FADS1, FADS2, FAM111A, FARP1, FASN, FBP1, FBXL12, FDFT1, FDPS, FN1, G3BP1, G6PD, GALNT6, GHR, GNAI1, GNPDA1, GPNMB,
GRINA, GSDME, GSPT2, GUSB, HMGB2, HMGB3, HMGCR, HMGCS1, HNMT, HPGD, HSD17B11, HSD17B7, IARS2, IDH1, IDI1, IFI16, IGF2BP3, IGFBP2, IL7R, INSIG1, INSIG2, IPO9, IRAK1, ITGA8, ITGBL1,
JAG1, JUND, KCNJ16, KDM5D, KRAS, KRT19, LDLR, LIMD2, LIPG, LPIN1, LRRC17, LRRC41, LSS, LY96, MAGEA3, MAOA, MEIS2, MGAT4B, MGP, MREG, MSMO1, MST1, MVD, MYB, MYH11,
NAXD, NBEAL2, NCOA3, NFIC, NINL, NPC1, NR2F1, NSDHL, NT5E, NUP85, NUSAP1, OBSL1, OLFM1, ORAI3, PANK3, PAPSS2, PBX3, PCLO, PCP4, PDGFRA, PDGFRL, PGD, PILRB, PNKP, PNPLA3,
POLG2, POLM, PON3, PPP1R3C, PVALB, QPRT, RAP2A, RARRES2, RBM47, RETREG2, RGS4, RGS5, RND3, RNF43, ROBO1, RPS4Y1, RXRA, SC5D, SCD, SCUBE2, SEMA3F, SEPHS2, SERINC5, SH3BGRL, SH3TC1,
SHLD2, SIGLEC15, SLC2A6, SLC35E2B, SNAP25, SNX7, SOCS2, SOX9, SPARC, SPP1, SQLE, SQSTM1, SREBF1, SREBF2, STAP2, STON1, SV2A, SYT1, TACSTD2, TBC1D9, TCEAL9, TCIRG1, TFPI, THBS2, TIMP1,
TLR4, TM7SF2, TMEM97, TNKS2, TNS3, TOPBP1, TRIB3, TRPV2, TSPAN8, TXNDC9, UAP1L1, UPF3A, VCAM1, WASHC4, WASL, WDTC1, ZFP36L1, ZFPM2, ZKSCAN1, ZNF12, ZNF185, ZNF217, ZNF91

Down-regulated or lower (243):
ASS1, GZMH, EML1, SIRT3, ELL2, NR4A2, CD59, HIPK3, SERPINB9, PROM1, STUM, ODC1, CXCL12, GADD45A, CORO1C, NPR3, PNO1, DNAJB9, ITGA6, EXOC5, ABL1, RAPGEF2, IFITM1, FHL2, DRC9,
EIF5, ANXA1, MUC16, RBKS, TUBB2A, PLEKHB1, HIC2, TNFAIP6, F3, NDUFB6, EGR2, MORC4, SOX17, MCAM, CAV1, PSAT1, SPA17, RARRES1, SGCB, MT1G, CD69, MIA, NDC1, ASPA, LMO2,
AREG, LYRM4, FGF9, MLF1, STK17A, CRYAB, GLIPR1, STC2, SCGB2A1, OXA1L, TNC, FOSB, AXL, SORBS1, CCL8, ME2, EIF3F, HSP90B1, ADCY7, FOLR1, C3, KRT81, GABRP, CREG1, GPM6B,
ADAMTS5, MYO1B, CYBA, BTG3, HSPA8, CP, KRT17, SSR1, DEPTOR, MT1M, GBP1, PDGFC, FSCN1, EPAS1, RGCC, ADA2, MPPED2, RPP40, SLC39A8, TNFRSF12A, AQP1, ADRB2, CADM1, FKBP11, CXCL2,
UAP1, CXCL8, AK1, TPPP3, KRT5, UNC13B, STXBP6, SNX24, ZBTB10, LCN2, SDF2L1, MSX1, DLC1, PRDX2, HACD2, SLC6A14, PLOD2, TENT5C, IDO1, ELF5, TMEM47, MT1HL1, B4GALT4, TRAM1, TGFBI,
HSPA4L, NR4A3, VLDLR, ARPP19, ABCG2, PRAME, EPHB2, COBL, HERPUD1, PDZD2, ALDH1A3, THBD, HBB, PIGP, MYBL1, TMSB15A, PLAGL1, ATF3, SMARCA2, ASRGL1, SLC26A2, FOXD1, SACS, TSPAN13, ITIH5,
CA2, PTP4A1, SLC7A5, CXCL11, ZBTB38, LAP3, PRF1, MCL1, TUBB2B, COL15A1, MATN2, RCAN1, SH3BGR, PIGK, TNNC1, HBD, IGFBP3, PDE4B, FXYD5, PMEPA1, SEC61B, BAG2, EYA2, FBLN5, SIK1,
LMAN1, MT1E, ID1, COL9A3, IFI44L, CD14, TGFBR2, FCER1A, IVNS1ABP, KRT10, USP18, GSN, CXCL1, PCCB, LOX, HSP90AB1, ADAM28, EPCAM, ADD2, CXCL10, HLA-DQA1, RAB4A, TGFBR3, ITM2A, GABARAPL1,
TIMM22, PRIM2, ZW10, PLAAT1, MT2A, PSMD4, ADM, TPD52L1, SERPINB1, RNF167, ABCG1, MDN1, GNLY, P2RY14, FZD6, DCTN3, MT1H, ECI2, IFI27, UFM1, ATP1A2, STOM, NMU, BPHL, CDC37L1,
FZD3, GZMB, AVPI1, PRPS1, IFRD1, MT1X, TEX10, SOX10, CSRP2, MT1F, CHAC1, SCGB1A1, SERPINE1, S100B, KLF4, GMDS, POLR1E, VTCN1

Gene list: Clomifene
